Organism: Homo sapiens
Source: Harmonizome dataset Carcinogenome Chemical Perturbation Carcinogenicity Signatures
Set type: small molecule perturbation
Association: gene-small molecule perturbation associations by differential expression of gene following small molecule perturbation
Measurement: gene expression by L1000 assay

Increased expression (7):
- NR3C1 (nuclear receptor subfamily 3 group C member 1)
- PPARG (peroxisome proliferator activated receptor gamma)
- DNMT1 (DNA methyltransferase 1)
- GPATCH8 (G-patch domain containing 8)
- NGRN (neugrin, neurite outgrowth associated)
- METRN (meteorin, glial cell differentiation regulator)
- LOC124907782 (dual specificity protein phosphatase 22)

Decreased expression (18):
G3BP1 SLC5A6 HMG20B SGK1 FIS1 RNF167 ITFG1 COPS7A HSPA1A PFN1 TLE1 HMGCR ATOX1 MSN KDM5C SLC35A5 C1GALT1C1 GOLPH3L

Gene list: CRCGN016_MCF10A.TP53.M_24H:C14
dieldrin 34.16 um perturbation at 24 h in MCF10A.TP53.M (Carcinogenome)
